Organism: Homo sapiens
Source: Enrichr library LINCS L1000 Chem Pert
Set type: genes differentially expressed after treatment with a drug or compound
Resource: https://clue.io/

Up-regulated or higher (68):
ABCA5, ABCE1, ABI2, ACOT9, ADA, ADSL, AICDA, ATF4, ATP6V0A1, ATP6V0E1, ATP6V1E1, BCKDHB, BCR, BNC2, BTBD7, BTD, CA4, CACNA1I, CALU, CAPG, CASP6, CCKAR, CDC14B, CEP135, CHIC2,
CREB1, DMAC2, DRD1, DTL, ENDOU, ENPP1, ERAP1, GCAT, GNB1L, GSTZ1, GTF2E2, HDAC6, HLA-DRA, HLF, HLTF, HTR5A, ITGB3, KAZALD1, LRFN4, NMT1, NPR2, NR2F6, PKP3, PMPCA, PNLIPRP2,
PROS1, PSMD9, RARB, RMC1, SH3BP5, SKIC2, SLC5A6, ST3GAL6, STK10, THRA, TOP2A, TWF2, USP14, ZNF783, ZNF79, ZNF821, ZNHIT2, ZNHIT6

Down-regulated or lower (20):
- ADAMTS8 (ADAM metallopeptidase with thrombospondin type 1 motif 8)
- ALDH18A1 (aldehyde dehydrogenase 18 family member A1)
- ATG12 (autophagy related 12)
- ATP2B2 (ATPase plasma membrane Ca2+ transporting 2)
- ATP9A (ATPase phospholipid transporting 9A)
- BABAM2 (BRISC and BRCA1 A complex member 2)
- CCNC (cyclin C)
- CD47 (CD47 molecule)
- CEP164 (centrosomal protein 164)
- CEP76 (centrosomal protein 76)
- CLCNKB (chloride voltage-gated channel Kb)
- CYP3A43 (cytochrome P450 family 3 subfamily A member 43)
- DAXX (death domain associated protein)
- DPF2 (double PHD fingers 2)
- ELAVL1 (ELAV like RNA binding protein 1)
- HTR3A (5-hydroxytryptamine receptor 3A)
- ICAM3 (intercellular adhesion molecule 3)
- OR7C1 (olfactory receptor family 7 subfamily C member 1)
- PLPBP (pyridoxal phosphate binding protein)
- PPP1R17 (protein phosphatase 1 regulatory subunit 17)

Gene set: CPC008 HEPG2 6H-BRD-K34294489-10.0
